# Mrna Irradiated Skin Tissues GSE130183 1

Organism: Mus musculus
Source: Enrichr library RNAseq Automatic GEO Signatures Mouse
Set type: genes differentially expressed between conditions of a GEO RNA-seq study

Up-regulated or higher (250):
Ttc39b, Itgav, Fermt2, Coxfa4, Ca6, Ube2g2, Bet1, Mcam, Aldh1a1, B2m, Cmya5, Echdc1, Gopc, Krt15, Mdm2, Xirp2, Serinc3, Tubb4b, Scp2, Cdh1, Ca3, Txlnb, Pi15, Sgcb, Rab8b,
Rnf169, Serpinb6a, Pdk4, Apaf1, Myo18b, Sema3c, Cfl2, Tnnt3, Fnip1, Snx4, Perp, Stom, Tnni2, Map1b, Ezr, Slc12a2, Itm2b, Ndrg2, Itgb6, Clca2, Palld, Pfdn5, Ugp2, Mup9, Chmp2a,
Pdcd6ip, Lrrn1, RP23-145I16.3, Btbd1, Elovl4, Cpeb4, Dgat2l6, Kif1b, Sdr16c6, Atp6v1c2, H2-D1, Irf2bp2, Slmap, Ppp3r1, Lrrc2, Tmem38b, Xirp1, Ccng1, Mef2c, Ap3s1, Kpna3, Tm9sf3, Sfr1, Tpm2, Nexn,
Bin1, Rab5c, Cnbp, Mb, Wnk1, Polk, Larp4, Cdkn1a, Lgmn, Fam177a2, Krt1, Smim10l1, Klhl41, Gda, Synpo2, Flnc, Myom3, Ccdc107, Amot, Spink5, Rab18, Dsc3, Srl, Mylpf, Acadl,
Tsc22d3, Scarb2, Spcs3, Trdn, Myh1, Hp, Trim13, Septin10, Sumo1, Chl1, Ephx1, Ppp1r2, Rbms1, Hspa9, Fhl1, Mybpc1, Krt6a, Capn2, Itgb1, Anxa2, App, Tgm2, Neb, Tpm1, Cst6,
Sbsn, Mcl1, Tnnc2, Erp44, Myom1, Myh8, Dab2, Canx, Ldb3, Ttn, Serinc1, Atp6v1d, Lgals3, H3f3b, Myh2, Lima1, Hsdl2, Fgfbp1, Clip1, S100a10, 1110002E22Rik, Inka2, Map3k20, Ddx3x, Scd1,
Maf, Ift52, Pdlim3, Cfd, Gapdh, Myog, Fxr1, Tbx15, Prkar1a, Zfp106, Tmem43, Map4, Cbfb, Actb, Trp53inp1, Hsd17b12, Fkbp9, Nrap, Klf6, Ptprg, Bloc1s2-ps, Ndufs6, Klhl31, Des, Acsl1,
Jph1, Tmem182, Lpgat1, Ldha, Cd44, Rgs5, Ckmt1, Mgll, Pls3, Morf4l1, Myl1, Dynlt3, Cd9, Cavin1, Tmed2, Ccn1, Abcb1b, Myof, Msn, Nfyb, Npr3, Eda2r, Synm, Cav2, Itga6,
Vdac1, Aen, Klk7, S100a8, Vim, Vmp1, Ppp3ca, Gria3, Calm4, Robo2, Psmc1, Rab11a, Cacna2d1, Azin1, Cd109, Rnf11, Cd55, Klf4, Krt79, Col6a1, Clic1, Ccnd1, Ahnak, Serpinb2, Akap6,
Exoc4, Myom2, Ppp1r3c, Rap1b, Eif4a2, Nfe2l1, Emp1, Myot, GM10800, GM10718, Lmod2, Serpinb10, Wdr26, Zmat3, Retreg1, Col3a1, Prkaa2, Far2, Krt10, Atp12a, Elovl6, Plod2, 3425401B19Rik, Dsg3, Dld

Down-regulated or lower (250):
Xylb, Raph1, Prc1, Specc1, H3c4, Qpct, Dkk4, Plch1, Gcat, Runx1, Krt86, Plxna2, Abhd2, Erdr1x, Robo1, Plk1, Hdac1-ps, Nfat5, Tmem72, Usp53, Tmem131l, Vstm5, Adcy7, Gm7451, Gm2237,
Trim34b, Cdk4, Amd2, Gsg1l, Csf2ra, Csn1s2b, Fhod3, Dock9, Frmd4a, Kmt2a, Cplane1, Lipn, Dcaf17, Slc30a1, Nopchap1, Stmn1, Clca3a2, Eif4e1b, Kmt2d, Dusp10, Glo1-ps, Golga7b, Chd3, Gbp4, Krt82,
Rpusd1, Pnisr, Nme6, Fzd5, Zfyve21, Nrp2, Zfp868, Slc38a6, Gm12586, Cystm1, Lyst, Nisch, Lgr5, Tll1, Ca12, Bnc2, TMEM28, Troap, Fnbp1, Atp6v1g2, Rfc4, Ammecr1, Acy1, Rai14, Gm12366,
Kif20a, Foxp3, Slc2a10, Braf, Coxfa4l2, Mt4, Gm15842, Cln3, mt-Nd1, 4931414P19Rik, Espl1, 4930474N05Rik, Mlana, Ptprs, Clcn2, Ylpm1, Cdk12, Adamts9, Krt75, Khnyn, Ska1, Oas1a, mt-Cytb, Gm16139, Gpnmb,
Gcn1, Mical2, GM21962, mt-Nd4l, Klrb1f, Hirip3, Pcolce2, Grhl1, Ptpn13, Krtap27-1, Chp2, Nav2, Gja8, Krt36, Gabbr1, Pxdn, Gm4491, Adgrg1, Gm42669, Ap5b1, Npas2, Pcyt1b, Dynlt1c, Tgtp1, Pdzd7,
Ints2, H3c7, Kmt2c, Cbx3, Prrc2c, Hsf3, Uba52rt, Gm17796, Fndc1, Chd6, Gjb2, Prr9, Fam171a1, Gm13117, Aspm, Lef1, Ercc6l, Mbd2, Cphx1, Zfc3h1, Dlx1, Dnah7c, Anp32b, Cubn, Lcat,
Trio, Inka1, Cdhr3, Knl1, Krt28, Cuta, Slc7a8, Bnc1, Fbxl6, Krt72, Cux1, Gm13510, Dab1, Tmem151b, Dgkb, Nxpe4, Dlx3, Ccna2, Ivl, Vdr, Gli2, Fam110b, Myo15a, Hmgb1-ps3, F5,
Gm17815, Gm15739, Krt26, Numa1, Setd5, mt-Nd4, Pif1, Baz2b, Hephl1, Kash5, Krt73, Mical3, Pgk1, Irx2, Gm14829, Top2a, Pxylp1, Ngef, Cntnap1, Kif14, Parp8, Hipk4, Cenpe, mt-Co1, Adgra3,
Krt71, Neo1, Krt27, Srrm2, Lmnb1, Smtn, Mki67, Ndc80, Cenpf, Dsg4, Hypk, Thbs1, Dpp4, Slc39a6, Ltb4r1, Alms1, Miga1, Susd3, Tnik, Proca1, Ngf, Rnf38, Gm15371, Tubb5, Rint1,
Rnf182, Noct, Utp14a, Gm43720, Cyp2s1, Tchh, H2bc12, Krt87, Scd2, Crnn, Brca1, Krt33a, Slc38a1, Myh4, Erln, Cks1b, Gm10175, Hjurp, Kcnb2, Mid1, Krt25, Arhgef19, Orai3, Gabrg1, Slc39a10

Study: GSE130183
